Organism: Mus musculus
Source: Enrichr library Microbe Perturbations from GEO
Set type: genes differentially expressed after infection
Resource: http://www.ncbi.nlm.nih.gov/geo/

Up-regulated or higher (372):
Gm2026, Arln, Atp5mj, Coxfa4l3, Agbl5, Alg5, Alox5ap, Anpep, Anxa1, Anxa3, Anxa4, Anxa5, Apoe, Areg, Arpc3, Arpc5, Asprv1, Atox1, Atp5f1c, Atp5f1e, Atp5if1, Atp5mc2, Atp5me, Atp5mf, Atp5mg,
Atp5mk, Atp5pd, Atp5pf, Atp6v0d2, Atp6v1e1, Atp6v1f, Atp8b4, AW112010, Bcap29, Bcl2a1a, Bcl2a1d, Brk1, Ca4, Casp1, Ccl17, Ccl3, Ccl5, Ccl6, Ccr2, Ccr5, Ccrl2, Cd226, Cd28, Cd3d, Cd3e,
Cd3g, Cd44, Cd48, Cd52, Cd63, Cd68, Cd8a, Cd8b1, Cd9, Cdh1, Cfb, Chchd2, Chil3, Ciao2a, Cldn18, Cldn25, Clec4d, Clec4e, Clec4n, Clec7a, Clu, Cmc2, Cnih4, Cops9, Cox17,
Cox4i1, Cox5a, Cox6b1, Cox6c, Cox7a2, Cox7b, Creg1, Crip1, Cript, Csf3r, Csnk2b, Cst3, Cst7, Cstb, Ctla2a, Ctla2b, Ctla4, Ctsb, Ctsc, Ctsd, Ctsh, Ctsk, Ctsl, Ctss, Ctsw,
Ctsz, Cxcl15, Cxcl2, Cxcl9, Cxcr2, Cxcr3, Cxcr6, Cyba, Dad1, Dbi, Dnajc15, Dynlt1a, Eapp, Ebpl, Egr2, Eif3m, Elob, Eloc, Emg1, Epsti1, Etfb, Fabp5, Fau, Fcer1g, Fcgr3,
Fcgr4, Fgl2, Fpr1, Ftl1, Fxyd5, Gabarapl2, Gadd45a, Gdap10, Gdi2, Gla, Glrx, Gm10684, Gm13363, Zfp1003, Gm4832, Gm5148, Cstdc4, Gm6195, Rpl32l, Gng10, Golt1b, Lilrb4b, Gpnmb, Gpr171, Gpr183,
Grina, Gtf2h5, Gyg1, Gzmb, Gzmk, H1f2, H2az1, Havcr2, Hcst, Hdc, Hif1a, Hp, Hsbp1, Icos, Id2, Ifi27l2a, Ifi30, Ifitm1, Ifng, Ifngr1, Igbp1, Igf1, Igk-V1, Igkv1-117, Il18r1,
Il1b, Il1r2, Il1rn, IL1F9, Itga1, Itga4, Itgae, Itgax, Jaml, Jchain, Klrc1, Klrd1, Krt18, Krt8, Lamp2, Laptm4a, Lat, Leprotl1, Lgals1, Lgmn, Lilrb4a, Litaf, Lmnb1, LOC100038947, Lpl,
Ly6c1, Ly6a, Lyz2, Malsu1, Map1lc3b, Mcemp1, Micos10, Mindy3, Mir682, Mir692-1, Mmp12, Mmp8, Mmp9, Mpeg1, Mrc1, Mrpl33, Mrpl41, Mrps21, Mrps33, Ms4a4b, Ms4a6b, Ms4a6d, Ms4a8a, Mt1, Myo1f,
Naca, Ndfip1, Ndufa1, Ndufa2, Ndufb7, Ndufb9, Ndufc2, Nkg7, Nme2, Nop10, Ear2, Nus1, Ost4, Ostc, Pdcd10, Pdcd6, Pfdn5, Pglyrp1, Pilra, Plaat3, Plac8, Plbd1, Plet1, Pnp2, Pomp,
Ppic, Ppp2ca, Ppt1, Prdx1, Prdx2, Prps1, Psenen, Psma1, Psma2, Psma3, Psma4, Psma5, Psma6, Psma7, Psmb4, Psmb5, Psmb6, Psmb7, Psmb9, Psme2, Ptgs2, Ptp4a1, Ptpn22, Rack1, Rbm3,
Retnlg, Rgs1, Rgs16, Rnasek, Rora, Rpl17, Rpl24, Rpl34-ps1, Rpl37, Rpl41, Rpl9, Rps10, Rps12, Rps16-ps2, Rps18, Rps23, Rps24, Rps27a, Rps27l, Rps27rt, Rps5, Rps7, Rtn3, S100a10, S100a11,
S100a4, S100a6, S100a8, S100a9, Sar1b, Sec11a, Sec61b, Sec61g, Selplg, Sem1, Serf2, Sft2d1, Skap2, Sla2, Slc20a1, Slc25a4, Slc25a5, Slc3a2, Slfn2, Slfn4, Slpi, Snap23, Snrpd1, Snrpe, Soat1,
Sod1, Sparc, Spcs1, Spcs3, Spp1, Sprr1a, Sprr2a2, Srgn, Srp14, Ssr3, Ssr4, Stk38l, Stk39, Stt3a, Sugt1, Taf10, Tbca, Tex30, Tfec, Tgfbi, Thoc7, Thy1, Tigit, Timm23, Tlr2,
Tmbim4, Tmed2, Tmem50a, Tomm20, Tomm7, Tra2b, Trem1, Trib1, Tspan8, Txn1, Tyrobp, Ube2b, Ubl5, Unc50, Uqcrh, Vamp4, Vamp8, Vps29, Wfdc17, Wfdc21, Xist, Yipf6

Down-regulated or lower (228):
1110059E24Rik Iglc3 Acbd3 Add1 Add3 Adgre5 Akap8 Akt3 Aldh1a1 Aldh2 Alox15 Anp32a Anp32b Anp32e Arf3 Arhgdib Arhgef1 Atic Atp6v0c AY036118 Bank1 Baz1b Bcl11a Bcl2 Bclaf1
Bpifa1 Bpifb1 Bub3 Cbr2 Ccdc38 Ccm2 Ccnd2 Ccr7 Cd180 Cd19 Cd22 Cd24a Cd37 Cd55 Cd74 Cd79a Cd79b Cdc123 Cgnl1 Chd3 Chd4 Chp1 Chtf8 Clk2 Cnot3
Creb1 Cxcl13 Cxcr4 Cyp2f2 Dctn3 Dctn5 Ddx21 Ddx46 Ddx5 Dgka Dnaja1 Dnajc7 Dusp10 Eef2 Eeig1 Ei24 Eif3a Eif5b Epas1 Ets1 Etv3 Ezr Fam3c Fam50a Fbl
Fcmr Fkbp4 Fli1 Foxn3 Foxp1 G530012D18Rik Gar1 Gatad2b Gm15466 Gvin4 Gnai2 H2-DMb2 H2-Ob H2ac25 H4c4 Hba-a1 Hbb-b1 Hbb-bt Hcls1 Hey1 Hnrnpa1 Hnrnpa2b1 Hnrnpa3 Hnrnpd Hnrnpf
Hnrnpu Hnrnpul2 Hsp90ab1 Hspa8 Hspd1 Idh3g Ifi203 Ifitm3 Ik Ikzf1 Il6st Jak1 Jun Junb Kbtbd11 Kif21b Klf2 Kmt2d Lamtor2 Lbh Lef1 Llph Lsp1 Ltb Map3k1
Mark2 Max Mef2c Mir207 Mir703 Msn mt-Co2 Mtss1 Myadm Myc Ngp Nol8 Nop53 Nudc Ogfrl1 Osbpl7 Pabpc1 Pabpn1 Pax5 Pdcd4 Pdrg1 Pfdn6 Pfn1 Plcg2 Ppp1r9b
Pqbp1 Prg4 Psme3 Ptp4a3 Ptpn6 Rac2 Rag1 Ralgps2 Ranbp1 Rasgrp2 Rbm17 Rbm25 Rbm5 Rhoa Rhob Ripor2 Rpl8 Rrp1 Rrs1 Rs5-8s1 S1pr1 Safb Samd9l Satb1 Scarna17
Scgb1a1 Scgb3a1 Scgb3a2 Selenow Sell Serbp1 Sesn1 Set Sf3b2 Sfpq Sh3bp5 Shisa5 Slc25a37 Smc3 Smurf2 Snora44 Snord32a Snord49b Snord82 Snrnp70 Snrpd3 Sp100 Spop Sptbn1 Srsf5
Ssrp1 St6gal1 Stip1 Stk10 Swap70 Syf2 Syk Taf15 Tagln2 Tcf7 Tgfb1 Tmem39a Tmod3 Tmsb10 Tnfrsf13c Tnfrsf26 Trp53 Tpr Tsc22d3 Tubb5 Tubb2a Txnip Ube2h Vezf1 Wasf2
Wipf1 Ywhaz Zfp36l1

Gene list: Influenza A_mouse_lung, 10 days post-infection_GSE57452_microbe:316
Study: GSE57452
